Gene list: BRD-K54558492
Species: Homo sapiens
Database: Harmonizome dataset LINCS L1000 CMAP Chemical Perturbation Consensus Signatures
Set type: small molecule perturbation
Association: gene-small molecule associations by differential expression of gene following small molecule perturbation
Measurement: gene expression by L1000 assay

Increased expression (45):
ICAM1, PIP4K2B, APOLD1, PLSCR1, PSMB3, CWC25, EGR1, PEX19, PAIP1, SLC7A10, PCGF2, TLR4, SNORA21, PTPRB, SDCBP, GGTLC2, DDX5, ZNF586, RTL8C, SLC7A6, ADIPOQ, COL5A3, RPS25, PCDH17, NINJ2,
ACACA, GRP, PLIN1, SCD, NOD1, TSC22D2, RARRES2, ZNF550, ECM2, LASP1, H3-3B, ZNF671, PNLIPRP1, MMD, CTNNA2, RAPGEF3, MECOM, SERPING1, CST4, PCCA

Decreased expression (49):
CDC25B, TES, NVL, WNT2B, CYP19A1, TMEM45A, CEACAM4, IL5RA, CD96, NUCKS1, GADD45G, FAF1, CLCA4, ACAT2, LOC100130331, CTBP2, KRT9, PEF1, GAK, CAST, CRB1, C1orf115, RASAL1, GPRC5C, PACRG,
MC2R, ECE1, KCNG1, SMAD3, MYO5A, ANK3, MSRB1, NHEJ1, MPL, UGP2, ZDHHC6, GUCA2B, USP3, PCSK7, HPSE, MAVS, MKKS, CD79A, PGAP4, DSCR4, DHTKD1, OGFOD2, MUC4, FAM20B
